Organism: Rattus norvegicus
Source: Enrichr library TG GATES 2020
Set type: genes differentially expressed in rat or human cells and tissues after a compound
Resource: https://toxico.nibiohn.go.jp/english/

Genes (94):
Baiap2l1, Bhlhe40, Ccna2, Ccnd2, Cdc42ep4, Cdkn1a, Cds2, Cebpb, Cenpk, Cimap1b, Clca2, Cmya5, Cpb1, Cpt1a, Crebl2, Ctps2, Ddx60, Dipk2a, Duoxa1, Ect2, Edem1, Egr1, Fam151b, Fgf21, Fkbp5,
Gimap4, Gpr146, Gpt2, Herpud1, Hycc2, Id2, Ier5, Ifi44l, Ifit3, Igfbp1, Igg-2a, Il6r, Ilf3, Insig1, Ip6k2, Irf2bp2, Irf7, Itga1, Jun, Junb, Klf3, Lmnb1, Lpin1, Me1, Mfap3,
Mfsd2a, Mid1ip1, Mpzl2, Ms4a6a, Mx1, Mx2, Nedd9, Nfkbia, Nrip1, Oasl2, Osbpl3, Osgin1, Pfkfb1, Plaat1, Plcxd2, Proser2, Rasgef1b, Rnf125, Rnf6, Rsad2, Rt1-ec2, Rtn4ip1, Rtp3, Sdc4, Setd5,
Sh3yl1, Smc2, Socs2, Tifa, Tmem144, Tmem9, Tob2, Tp53inp1, Trim36, Tsc22d3, Tsku, Ugt2b, Usp18, Usp2, Vasp, Zfp354a, Zfp618, Zfp68, Znrf1

Gene set: 14d NIC
